Imiquimod (hydrochloride)_CFPAC-1
Homo sapiens, Harmonizome dataset Tahoe Therapeutics Tahoe 100M Perturbation Atlas

Imiquimod (hydrochloride) perturbation in CFPAC-1 cell line (Tahoe Therapeutics)

Set type: drug perturbation
Association: gene-drug perturbation associations by differential expression of gene following drug perturbation
Measurement: gene expression by RNA-seq

Increased expression (100):
- HSP90AB1 (heat shock protein 90 alpha family class B member 1)
- ERO1A (endoplasmic reticulum oxidoreductase 1 alpha)
- HIF1A (hypoxia inducible factor 1 subunit alpha)
- ITGB1 (integrin subunit beta 1)
- TMSB4X (thymosin beta 4 X-linked)
- POTEF (POTE ankyrin domain family member F)
- HSP90AA1 (heat shock protein 90 alpha family class A member 1)
- MYH9 (myosin heavy chain 9)
- MEF2A (myocyte enhancer factor 2A)
- FHIP1A (FHF complex subunit HOOK interacting protein 1A)
- NUP58 (nucleoporin 58)
- PPP1R15A (protein phosphatase 1 regulatory subunit 15A)
- CCNL1 (cyclin L1)
- NAMPT (nicotinamide phosphoribosyltransferase)
- ADAM9 (ADAM metallopeptidase domain 9)
- UBC (ubiquitin C)
- SPAG9 (sperm associated antigen 9)
- CD46 (CD46 molecule)
- TNIP1 (TNFAIP3 interacting protein 1)
- MT1X (metallothionein 1X)
- RPL3 (ribosomal protein L3)
- PLAU (plasminogen activator, urokinase)
- DDIT4 (DNA damage inducible transcript 4)
- HSPA8 (heat shock protein family A (Hsp70) member 8)
- TOP2A (DNA topoisomerase II alpha)
- FOSL1 (FOS like 1, AP-1 transcription factor subunit)
- EZR (ezrin)
- DHX15 (DEAH-box helicase 15)
- ACTR3 (actin related protein 3)
- NDRG1 (N-myc downstream regulated 1)
- SLC5A3 (solute carrier family 5 member 3)
- FLNA (filamin A)
- CASC3 (CASC3 exon junction complex subunit)
- KLF6 (KLF transcription factor 6)
- BTAF1 (B-TFIID TATA-box binding protein associated factor 1)
- TPM3 (tropomyosin 3)
- MCTP1 (multiple C2 and transmembrane domain containing 1)
- SMAD3 (SMAD family member 3)
- UBA6 (ubiquitin like modifier activating enzyme 6)
- ABI1 (abl interactor 1)
- EEF2 (eukaryotic translation elongation factor 2)
- FXR1 (FMR1 autosomal homolog 1)
- SLC2A1 (solute carrier family 2 member 1)
- TFG (trafficking from ER to golgi regulator)
- FAM13A (family with sequence similarity 13 member A)
- ARRDC3 (arrestin domain containing 3)
- RACK1 (receptor for activated C kinase 1)
- SNX9 (sorting nexin 9)
- HNRNPDL (heterogeneous nuclear ribonucleoprotein D like)
- DDX52 (DExD-box helicase 52)
- MAP4K4 (mitogen-activated protein kinase kinase kinase kinase 4)
- ARL5B (ARF like GTPase 5B)
- IRF6 (interferon regulatory factor 6)
- GSK3B (glycogen synthase kinase 3 beta)
- YBX1 (Y-box binding protein 1)
- CTNND1 (catenin delta 1)
- TSC22D2 (TSC22 domain family member 2)
- SNAPC1 (small nuclear RNA activating complex polypeptide 1)
- YTHDC1 (YTH N6-methyladenosine RNA binding protein C1)
- NFKB1 (nuclear factor kappa B subunit 1)
- BHLHE40 (basic helix-loop-helix family member e40)
- SMG7 (SMG7 nonsense mediated mRNA decay factor)
- NUCKS1 (nuclear casein kinase and cyclin dependent kinase substrate 1)
- HUWE1 (HECT, UBA and WWE domain containing E3 ubiquitin protein ligase 1)
- PNN (pinin, desmosome associated protein)
- APLP2 (amyloid beta precursor like protein 2)
- PEG10 (paternally expressed 10)
- NCKAP1 (NCK associated protein 1)
- SRRM2 (serine/arginine repetitive matrix 2)
- G0S2 (G0/G1 switch 2)
- INSIG2 (insulin induced gene 2)
- TOP1 (DNA topoisomerase I)
- RAB8B (RAB8B, member RAS oncogene family)
- PRRC2C (proline rich coiled-coil 2C)
- RBPJ (recombination signal binding protein for immunoglobulin kappa J region)
- HNRNPU (heterogeneous nuclear ribonucleoprotein U)
- NPM1 (nucleophosmin 1)
- RASA2 (RAS p21 protein activator 2)
- KMT2E (lysine methyltransferase 2E (inactive))
- AKAP13 (A-kinase anchoring protein 13)
- KRT18 (keratin 18)
- RPL4 (ribosomal protein L4)
- PTP4A2 (protein tyrosine phosphatase 4A2)
- B4GALT5 (beta-1,4-galactosyltransferase 5)
- ATP13A3 (ATPase 13A3)
- ZFC3H1 (zinc finger C3H1-type containing)
- PPP1R15B (protein phosphatase 1 regulatory subunit 15B)
- ITGA2 (integrin subunit alpha 2)
- MCL1 (MCL1 apoptosis regulator, BCL2 family member)
- LOC112694756 (uncharaterized LOC112694756)
- EIF4A2 (eukaryotic translation initiation factor 4A2)
- RAD21 (RAD21 cohesin complex component)
- SLC25A5 (solute carrier family 25 member 5)
- PPARD (peroxisome proliferator activated receptor delta)
- HNRNPA1 (heterogeneous nuclear ribonucleoprotein A1)
- PUM1 (pumilio RNA binding family member 1)
- FAM162A (family with sequence similarity 162 member A)
- TUBB (tubulin beta class I)
- CD83 (CD83 molecule)
- AFDN (afadin, adherens junction formation factor)

Decreased expression (100):
HLA-B GAPDH IGFBP3 CP MMP7 HSP90B1 IFI27 TPT1 CD55 MAML2 EFNA5 VIM TMSB10 PITPNC1 SYNE2 PARP14 FTL SP100 RNF213 ISG15 ATP1B1 ZSWIM6 STAT1 RPL35A APOL1
RPS29 MX1 EXT1 ABL2 NRG3 PCDH7 LPP RABGEF1 MT2A MX2 IFI6 KRT19 RAD51B AGAP1 IFITM1 PDE4D ATXN1 ASH1L FNDC3B S100A10 PARD3 PRKCA ZC3HAV1 NABP1 MYO1E
IFIT3 HLA-E TMC5 RPLP1 S100A6 BLZF1 LMO7 RUNX1 PKM NT5C2 EIF2AK2 SAMD4A RIGI TM4SF1 TBC1D22A PTMA ENO1 DST LAMB3 ANXA2 RPL34 MT1E GOLGB1 HMGA2 HERC4
TANC2 LRRFIP1 BRIP1 RPL31 PMP22 B2M COXFA4L3 FBXO11 DDX60L ARIH1 RABGAP1L RPS8 MCU SERPINB1 RPL19 NPAS2 SLC38A1 IFIT2 LOC102724023 IGF2BP2 RASAL2 ZBTB20 RAB7A GNB1 GREB1L
